LJP006 LNCAP 3H-BI-2536-0.12
Homo sapiens, Enrichr library LINCS L1000 Chem Pert

Set type: genes differentially expressed after treatment with a drug or compound
Resource: https://clue.io/

Up-regulated or higher (29):
CBS, CBX1, CFH, CLU, COL3A1, COL6A3, FAS, GAS6, H2AC6, IGHM, IGKV1-5, IGKV4-1, IL15, IL1R2, KLF4, LTBP1, MEIS1, PAPSS2, PTGS1, RGS2, RRAD, SCGB2A1, SLPI, SPON1, SSBP2,
TMEM47, TOX3, TPM2, TXN

Down-regulated or lower (34):
- ABAT (4-aminobutyrate aminotransferase)
- ADD3 (adducin 3)
- APOD (apolipoprotein D)
- ARPP19 (cAMP regulated phosphoprotein 19)
- COCH (cochlin)
- CXCL14 (C-X-C motif chemokine ligand 14)
- DKK1 (dickkopf Wnt signaling pathway inhibitor 1)
- FOLH1 (folate hydrolase 1)
- FXYD5 (FXYD domain containing ion transport regulator 5)
- GAS7 (growth arrest specific 7)
- GATA3 (GATA binding protein 3)
- GNAS (GNAS complex locus)
- GPER1 (G protein-coupled estrogen receptor 1)
- GUCY1A1 (guanylate cyclase 1 soluble subunit alpha 1)
- IGF2BP3 (insulin like growth factor 2 mRNA binding protein 3)
- IGFBP7 (insulin like growth factor binding protein 7)
- JADE2 (jade family PHD finger 2)
- LDHB (lactate dehydrogenase B)
- LGR5 (leucine rich repeat containing G protein-coupled receptor 5)
- MAP1B (microtubule associated protein 1B)
- MXRA7 (matrix remodeling associated 7)
- NCOA2 (nuclear receptor coactivator 2)
- NIBAN1 (niban apoptosis regulator 1)
- PLEKHB1 (pleckstrin homology domain containing B1)
- PLP1 (proteolipid protein 1)
- PPM1H (protein phosphatase, Mg2+/Mn2+ dependent 1H)
- PRAME (PRAME nuclear receptor transcriptional regulator)
- S100A10 (S100 calcium binding protein A10)
- SCD5 (stearoyl-CoA desaturase 5)
- SLCO4A1 (solute carrier organic anion transporter family member 4A1)
- SV2C (synaptic vesicle glycoprotein 2C)
- TAC1 (tachykinin precursor 1)
- TPD52L1 (TPD52 like 1)
- TSPAN8 (tetraspanin 8)
